Gene set: High-Throughput Sequencing Esrp1-Overexpressing Esrp1-Skov3 GSE133841 1
Species: Mus musculus
Database: Enrichr library RNAseq Automatic GEO Signatures Mouse
Study: GSE133841
Set type: genes differentially expressed between conditions of a GEO RNA-seq study

Up-regulated or higher (250):
Cald1, Atxn2l, Map2, Gm28230, Cdh2, Fosl2, Camk1d, Ubash3b, Snrpa1, Scd3, Phlda3, Esrp1, Rad51, Gm5385, Gm14270, Gm7468, Tnfrsf21, RP23-120M17.1, Col13a1, Lrp4, Peli1, Epha10, Sars1, Igfbp3, Phlda1,
Itgb5, Vim, Papss2, Hapln3, Asph, Gm7694, Fgf5, Sat1, Gbp5, Wars1, Actg2, Tpm1, Slit2, Dcun1d5, Slc7a5, Gm15544, Pip5k1a, Got1, Nfkb2, Tnnc1, Dnajc6, Nts, Isl1, Mid1ip1, Stab1,
Sp9, Ttc9c, Arhgap19, Chac1, Cars1, Yars1, Rhebl1, Sort1, Mybl1, Zbtb18, Mrc2, Nab2, Vxn, Hnrnpa1l2-ps2, Gadd45a, Fam234b, As3mt, Lgr4, Tagln, Mab21l2, Insyn1, Synpo2, Acadl, Pde4b, Pdgfb,
Lpar1, Tyrp1, Csrp1, Mus81, Fgfr1, Nav2, Rbpms2, Ankrd1, Gm11424, Idh2, Fndc4, Dapk1, Plk3, Npc1, Epha2, Palmd, Pla2g3, Mpp7, Arhgef25, Cited2, Itga5, Tns1, Eri1, Parva, Mars1,
Emc1, C2cd2l, Cebpb, Abhd2, Efemp2, Shisa9, Socs2, Glul, Bcas3, Eml2, Rsu1, Ptk7, Gjc1, Smox, Gm7901, Acly, Errfi1, Stambpl1, Slc1a4, Cfhr1, Jdp2, Isl2, Arap1, Tom1l2, Arhgef2,
Itpkb, Gnl3l, Lpar4, Sdc2, Prdm8, Osbpl6, Trps1, Kif2c, Mt2, Rbm24, Ppme1, Ssx2ip, Shmt2, Slc35f2, Synpo, Npr2, Ctps1, Epn3, Jph2, Pparg, Slc23a2, Phgdh, Etv5, Atf3, Dlx2,
Colgalt2, Slc7a1, Tcirg1, Ccni, Lmo4, Neo1, Ccn1, Fat1, Mid1, Fbln5, Tlnrd1, Gm18699, Smad3, Gpt2, Gm9847, Zyx, Gm5320, Mmp3, Egr1, Tle4, Med8, Tbl2, Tph2, Tfap2c, Xbp1,
Ccn2, Stc2, Olfml2b, Capg, Thsd4, Col3a1, Cnn1, Ccr3, Ddr2, Vegfa, Gm37784, Lamc1, Tbx2, Ociad1, Ddx10, 5730416F02Rik, Specc1, Atf5, Eps8l2, Hspa5, Bmp4, Pakap, Gm16465, Gng5, Pde1a,
Gm3150, Necap1, Ccnd2, Ntn1, Atf4, Gm15264, Nkx2-5, Egr4, Psat1, Rnf41, Notch2, Adgrl2, Mmp10, Ano3, Rere, Krt83, Ppp3cb, Serpine1, Nr4a3, Gdi1, Nf2, Acta2, Cavin2, Akip1, Sh3tc1,
Crim1, Sorl1, Adamts1, Homer1, Elmo2, Fermt1, Rasl10b, Slc3a2, Gm13337, Etv4, Meox1, ADSS, Crabp2, Trhde, Rusc2, Phc1, Lmo2, Dlx1, Hk2, Pea15a, Myl1, Nuak2, Agr2, Gfod1, Ssh3

Down-regulated or lower (250):
Ttll5, Galnt17, Epdr1, Hspa1l, Slc30a3, Fam241b, Prkch, Sem1, Apcdd1, Lamb1, Rtn1, Olfm3, Igfbp2, Ebf4, Comp, Slc5a3, Gpr162, Satb2, Klhl14, Grid1, H2ac1, Septin3, Kank2, Adra2c, Tmx4,
Kcnj2, Efnb3, Zup1, Pgrmc1, Lmx1b, Large2, Unc13a, Npas2, S100a4, Sema6b, Pus10, Lrig1, Ptprs, Ndst3, Cxxc5, Batf3, Ank1, Fzd1, Basp1, Ndrg4, Galnt13, Cyp1b1, Baiap3, Slc12a9, Hand2,
Plpbp, Lmbrd1, Dpysl5, Sema3d, Calhm5, Kcnh3, Camk2n1, Prdm13, Sdk1, Slc6a12, Camk2n2, Tle1, Gm28043, Tcfl5, Camk2d, Ckb, Tmtc1, Gm5540, Col14a1, Anxa9, Laptm4b, Magee1, Cntfr, Foxf2, Neto2,
Bmerb1, Gdap1, Dnaaf3, C1ql1, Rasd2, Adgrl1, Dnajc22, Celsr1, Cd160, Cnfn, Ccne2, Gabrd, Sack1h, Kcnj4, Tmem8b, Hoxc8, Pdzk1, Tpd52l1, Adamts10, Kcnj12, Gm28047, Hmcn1, Rab17, Btnl9, Ush1g,
Grik4, Marcks, Nfkbia, Cdh12, Zic1, Jak3, Adss1, Onecut3, Pacrg, Prkcb, Jph1, Etnk2, Kif17, Cacng8, Hdac9, Spef1, Pcdh1, Ca11, Ror2, Atp9a, Grip1, Pdgfa, Nagpa, Tle2, Cacna1g,
Galnt4, Epb41l4a, Hexim1, Slc33a2, Notch1, Frmd5, Hmgn3, Kif24, Klf2, Dpysl2, Gm12715, Map1a, Ldhd, Myo5b, Prune2, Kank3, Ddx17, Clip2, Kansl2-ps, Plod2, Adap1, H4c12, Pik3r3, She, Mmp11,
Runx3, Dtx4, Gbx2, Pcdh7, Tpcn1, Tspan1, Map3k15, Cenpe, Cnpy4, Celf2, Lpin2, Glcci1, S100a10, Nptx2, Ift22, Otub2, Arhgap18, Raf1, Zeb2, Prkcg, Lrrc24, Hoxb3, Gm4617, Lrrc10b, Abca1,
Tmem145, Sfn, Abcc3, Cxxc4, Sp1, Tafa5, Elapor2, Meis3, Cd19, Nfe2l3, Pax2, Mecom, Bmp8a, Gprc5a, Ina, Hspa1b, Hoxd11, Nr3c1, Tmem14a, Hgf, Adcy9, Slc16a3, Hspa2, Pdzrn3, Rasa4,
Dpyd, Celsr3, Arx, Cdk14, Nebl, Ppp3ca, Twist1, Oxr1, Atp2b1, Slc29a4, Fgfr4, Scnn1a, Cd99l2, Kcnn4, Cd9, Nptx1, Tbx3, Kcnc3, Ttyh3, Pllp, Galnt9, Fgfr3, Drc10, Fscn1, Matk,
Ajm1, Sema6a, Slc25a13, Crot, Xpnpep3, Epor, Emid1, Spock2, Adgra2, Rtn4rl2, Trim7, Brsk2, Plxnd1, Hcn2, Nyap1, Cspg5, Kif1a, Gm12045, Bnip3l-ps, Pcdh9, Ahrr, Cdc42bpg, Notch3, Psd4, Tmem248
